# Cycloheximide-0.25 mg/kg in Water-Rat-Liver-3d

Organism: Rattus norvegicus
Source: Enrichr library DrugMatrix
Set type: genes differentially expressed in rat or human cells and tissues after a compound
Resource: https://ntp.niehs.nih.gov/drugmatrix/

Up-regulated or higher (385):
Abcf2, Acaa1b, Acadl, Acadvl, Acox2, Acsl4, Acsm2, Acss2, Acta2, Acy1, Adamts1, Adh1c, Adsl, Agt, Akr1c14, Alad, Amfr, Anapc5, Ang, Aopep, Apoa1, Apoa5, Apoe, As3mt, Asgr1,
Asgr2, Aspg, Atf3, Atg101, Atp5f1a, Atp5f1c, Atp5f1d, Atp5mf, Atp5po, Atp6v0b, Avpr1a, Babam2, Bola1, Bsg, Btf3, Btg2, Bud31, C2, C3, C4bpb, C9, Cbs, Ccs, Cct2, Cdc50a,
Cela1, Cfap20, Chordc1, Churc1, Cideb, Clk4, Clpp, Clta, Cmbl, Cmc1, Cnppd1, Comt, Comtd1, Copb2, Cope, Cops4, Cops6, Cops9, Copz1, Cox14, Cox19, Cox7a2l, Cox7b, Cpn1, Cpq,
Ctsf, Ctsl, Cyp2a2, Cyp2c22, Cyp2c6, Cyp2e1, Cyp7a1, Ddx1, Decr1, Depp1, Dhrs11, Dnajc15, Dnpep, Dohh, Dph3, Dpys, Ebpl, Eef1b2, Eef1g, Eef2, Eif2s1, Eif2s2, Eif3g, Eif3h, Emc10,
Emc3, Enc1, Erlin1, Etfb, Exosc4, F10, Fads2, Fah, Fam162a, Fam98a, Fbxo9, Fcgrt, Fetub, Fkbp11, Fmo5, Ftcd, Fth1, Fuca1, Gabarap, Gadd45gip1, Gbe1, Gc, Gcgr, Gch1, Gchfr,
Gck, Glod4, Glrx3, Glul, Glyatl2, Gmppa, Gnmt, Grhpr, Gsta3, H1f0, Haao, Herpud1, Hexa, HIST1H4B, Hmgn1, Hp, Hrg, Hsd17b10, Hspa8, Hspe1, Idi1, Ier2, Ifi35, Ifrd1, Igfbp2,
Itih3, Itih4, Itpa, Khk, Klc1, Klf6, Klf9, Klkb1, Kmo, Lage3, Lamp1, Lamtor2, Lias, LOC120101643, LOC679725, Ltap1, Mat1a, Med20, Mgmt, Mmp14, Mpnd, Mpst, Mrpl16, Mrpl21, Mrpl27,
Mrpl28, Mrpl30, Mrpl32, Mrpl41, Mrpl42, Mrpl43, Mrpl45, Mrps11, Mrps12, Mrps14, Mrps23, Mrps30, Mrps33, Mrps35, Mrps7, Msrb1, Mtarc1, Mtarc2, Mterf4, Mvd, Nap1l4, Naxd, Naxe, Ncln, Ndufa3,
Ndufa5, Ndufb11, Ndufb7, Ndufb8, Ndufs6, Ndufs7, Ndufv2, Nedd8, Nfe2l2, Nifk, Ninj1, Nit1, Nme2, Nob1, Nop53, Nsa2, Nsmce1, Nsun2, Ntmt1, Nubp1, Nudt16l1, Oas1k, Os9, Pacc1, Park7,
Parp16, Paxx, Pck1, Pdcd2, Pdlim1, Pdlim5, Pemt, Pfdn1, Pfdn5, Pitpnb, Pkdcc, Plaat3, Plbd2, Plcg1, Plekhf1, Plin3, Plpp2, Pmpca, Pmvk, Pold4, Pop5, Ppa1, Ppdpf, Ppp1ca, Prdx4,
Proc, Prodh2, Psma4, Psma5, Psma6, Psmb10, Psmb4, Psmb7, Psmc1, Psmc2, Psmd13, Psmd2, Psmd4, Psmd6, Psme1, Ptcd3, Pts, Puf60, Pxmp2, Rab21, Rab5if, Rack1, Raly, Ran, Rbis,
Rbks, Rbm3, Rbp1, Rdh11, RGD1561181, RGD1563521, RGD1565157, Rnase4, Rnaset2, Rpl10, Rpl10a, Rpl12, Rpl21, Rpl23, Rpl29, Rpl32, Rpl35a, Rpl39, Rpl6, Rpp14, Rps10, Rps11, Rps15, Rps17, Rps19,
Rps20, Rps3a, Rps5, Rps6, Rps7-ps20, Rps8, Rpsa, Rrbp1, Rsrc2, Rtcb, Rufy1, S100a16, Samm50, Sar1b, Scarb1, Sdc2, Sdf4, Selenoh, Selenow, Septin9, Serpina10, Serpina11, Sf3b3, Slc22a18, Slc2a9,
Slc6a13, Slco2b1, Smim26, Smpdl3a, Snrnp25, Sod1, Son, Spp2, Ssr2, St3gal6, Stap2, Stard10, Stbd1, Stx5, Sult1b1, Sult1e1, Sult2a1, Swi5, Tagln, Tars1, Tbca, Tcp1, Tgoln2, Timm10, Timm8a1,
Tmem11, Tmem126a, Tmem205, Tmem208, Tmem256, Tmem53, Tpd52l2, Trap1, Trappc6a, Trir, Tsku, Tspan31, Ttc1, Txnl4b, Ube2l6, Ubl3, Ubl4a, Ubxn6, Ugdh, Uqcc2, Uqcrh, Urah, Urod, Use1, Usp18,
Usp3, Uxt, Vamp5, Vdac3, Washc3, Wdr18, Wfdc2, Yipf1, Yipf5, Zfand6

Down-regulated or lower (215):
Ccdc47, Adtrp, HSD3B, Fbxw11, Cavin3, Sdcbp, Golga7, Ccl6, Ctsc, Ahcy, Cpeb4, Psma1, Hao2, Cycs, Aox1, Cxxc5, Tat, Slc16a1, Sert1, Bmal1, Popdc2, Stac3, Cyp2c11, Aadat, Znrf1,
Npm1, Auh, C4bpa, Atp5mc3, Ugt2b15, Hadhb, Pnp, Kat2b, C1qbp, Baat, Pgk1, Fabp7, Rmnd5a, Psmg1, Dpyd, Ndufb10, Slc37a4, Sumo3, Maob, Cfi, Fgb, Pecr, Aldh3a2, G0s2, Cd14,
RGD1565889, Scp2, Bri3, Dnase1l3, Dstn, RT1-Da, Gamt, Hacl1, Abhd14b, Pon1, Tmbim6, Marchf6, Hspa5, Slc27a2, Smim14, Glod5, Serpind1, Acsl1, Gsta2, Kynu, Wbp2, Ivd, Pgam1, Pdia3, Dio1,
Mif, Cyb5a, Bcap31, Mcee, Nnt, Ak3, Isca2, Bkgd, Gnpnat1, Fkbp1a, Mrfap1, Timm23, Nipsnap1, Slc10a1, Apcs, Cpb2, Uso1, Helz2, Gjb1, LOC685548, Cyp3a23-3a1, Acadm, Nrep, Pdia4, Azgp1,
Amacr, Plg, Mtch2, Ces1c, Insig2, Gfm1, Tmem176a, Ece1, Cltc, Dmgdh, Clp1, Srsf5, Gdi2, Mtus1, Ppif, Acox1, Zfp36l1, R3hdm2, Mal2, Slc19a2, Smad5, Nsdhl, Ldhal1, Acad8, Nedd4,
Enpep, Agxt2, Vkorc1, Gstt3, Ammecr1l, Shmt2, Cth, Hsd17b12, Cyp1a2, Nr3c1, Slc2a2, Fmo1, Tmem97, Tmem50a, Papss2, Mgst1, Acaa2, Cdh1, Serpina3n, Abcb11, Tram1, Gclm, Tpt1, Rheb, Ppp1cc,
Furin, Ubqln1, Nlgn2, Serp1, Slc25a30, Serping1, Sypl1, Serpina3m, Fbp1, Pgrmc1, Pabir1, Bzw1, Icam1, Canx, Map2k5, Creg1, Akr1d1, Hibadh, Retsat, Apoa2, Lamp2, Hsd17b6, Cox5a, Osgin1, Txn1,
Tacr1, Cyp3a18, Acat1, Ldha, Orm1, Spcs3, Abcc6, Ibsp, Cdc42, Txnip, Rnls, P4hb, Prdx1, Ube2b, Apoc1, Ddc, Smpd1, Selenop, Lamtor1, Echs1, Sc5d, Rida, Fasn, Lrp1, Prph,
Pttg1ip, SULT1C1, Cdo1, Stmp1, Uqcrc2, Atp5mc2, Dhtkd1, Snx3, Mpc1, Gstm1, Otc, Slco1a1, Cxcl12, Alas2, Tmed2
